Set: CRCGN015_MCF10A.TP53.M_24H:B07
Species: Homo sapiens
Database: Harmonizome dataset Carcinogenome Chemical Perturbation Carcinogenicity Signatures
Description: (2s)-2-amino-4-(2-aminophenyl)-4-oxobutanoic acid 96.91 um perturbation at 24 h in MCF10A.TP53.M (Carcinogenome)
Set type: small molecule perturbation
Association: gene-small molecule perturbation associations by differential expression of gene following small molecule perturbation
Measurement: gene expression by L1000 assay

Increased expression (46):
MCOLN1 ABHD6 ST6GALNAC2 POLE2 KDM5A HLA-DRA TIPARP PNPLA6 GATA3 PRR7 GTF2H4 SLC39A1 CBR4 KDSR TRIM37 PKIG RBBP8 ZDHHC13 CERS2 TTC17 ZNF451 CD74 CDK5RAP1 MAVS WASF3
H2AC19 CES1 LYVE1 DZANK1 SECISBP2 NOP2 DNASE1L3 ACYP1 LILRB5 NBPF3 TRAPPC8 FUS COLGALT1 DAPK3 ACP5 QTRT1 YJU2B IL1B CPSF7 MARCHF2 SRP14

Decreased expression (47):
- KIF14 (kinesin family member 14)
- TIMM9 (translocase of inner mitochondrial membrane 9)
- SLC35F2 (solute carrier family 35 member F2)
- PGAM4 (phosphoglycerate mutase family member 4)
- CCNB1 (cyclin B1)
- VDAC1 (voltage dependent anion channel 1)
- CLTB (clathrin light chain B)
- HEATR1 (HEAT repeat containing 1)
- NT5DC2 (5'-nucleotidase domain containing 2)
- BASP1 (brain abundant membrane attached signal protein 1)
- ASPM (assembly factor for spindle microtubules)
- CNIH1 (cornichon family member 1)
- CDX1 (caudal type homeobox 1)
- GFUS (GDP-L-fucose synthase)
- GSTT2B (glutathione S-transferase theta 2B)
- NGRN (neugrin, neurite outgrowth associated)
- ABCF3 (ATP binding cassette subfamily F member 3)
- CDK1 (cyclin dependent kinase 1)
- CHRM3 (cholinergic receptor muscarinic 3)
- CCNP (cyclin P)
- DIABLO (diablo IAP-binding mitochondrial protein)
- ATP6V1G2 (ATPase H+ transporting V1 subunit G2)
- NHP2 (NHP2 ribonucleoprotein)
- FGF9 (fibroblast growth factor 9)
- NSA2 (NSA2 ribosome biogenesis factor)
- RPL36AL (ribosomal protein L36a like)
- SFXN1 (sideroflexin 1)
- RTRAF (RNA transcription, translation and transport factor)
- SPINT2 (serine peptidase inhibitor, Kunitz type 2)
- IL21R (interleukin 21 receptor)
- PGCKA1 (PDCD10 and GCKIII kinases associated 1)
- GALNT10 (polypeptide N-acetylgalactosaminyltransferase 10)
- GPA33 (glycoprotein A33)
- TENT5A (terminal nucleotidyltransferase 5A)
- MMS19 (MMS19 cytosolic iron-sulfur assembly component)
- DGKD (diacylglycerol kinase delta)
- SPX (spexin hormone)
- SPDL1 (spindle apparatus coiled-coil protein 1)
- CAMK2G (calcium/calmodulin dependent protein kinase II gamma)
- AEN (apoptosis enhancing nuclease)
- PGK1 (phosphoglycerate kinase 1)
- RWDD1 (RWD domain containing 1)
- WWC1 (WW and C2 domain containing 1)
- APOBEC1 (apolipoprotein B mRNA editing enzyme catalytic subunit 1)
- ALDH18A1 (aldehyde dehydrogenase 18 family member A1)
- CANT1 (calcium activated nucleotidase 1)
- AP5M1 (adaptor related protein complex 5 subunit mu 1)
